# CPC006 MDST8 6H-tl hras26 brd-k01877528-10.0

Organism: Homo sapiens
Source: Enrichr library LINCS L1000 Chem Pert
Set type: genes differentially expressed after treatment with a drug or compound
Resource: https://clue.io/

Up-regulated or higher (112):
- APAF1 (apoptotic peptidase activating factor 1)
- NCR3 (natural cytotoxicity triggering receptor 3)
- TLCD3A (TLC domain containing 3A)
- LOXL1 (lysyl oxidase like 1)
- CCL25 (C-C motif chemokine ligand 25)
- KIRREL1 (kirre like nephrin family adhesion molecule 1)
- CLEC11A (C-type lectin domain containing 11A)
- HSP90B1 (heat shock protein 90 beta family member 1)
- BBX (BBX high mobility group box domain containing)
- ARHGAP22 (Rho GTPase activating protein 22)
- FKBP1A (FKBP prolyl isomerase 1A)
- TCP10L3 (t-complex 10 like 3 (pseudogene))
- CD44 (CD44 molecule (IN blood group))
- GTF2H3 (general transcription factor IIH subunit 3)
- CPD (carboxypeptidase D)
- HFE (homeostatic iron regulator)
- KRT12 (keratin 12)
- IBTK (inhibitor of Bruton tyrosine kinase)
- DTNA (dystrobrevin alpha)
- IRS4 (insulin receptor substrate 4)
- TMPRSS3 (transmembrane serine protease 3)
- PPAN (peter pan homolog)
- CFH (complement factor H)
- GINS3 (GINS complex subunit 3)
- ITGA4 (integrin subunit alpha 4)
- ITGB6 (integrin subunit beta 6)
- CORO1A (coronin 1A)
- ARHGAP33 (Rho GTPase activating protein 33)
- AGK (acylglycerol kinase)
- KCNA10 (potassium voltage-gated channel subfamily A member 10)
- FBLN2 (fibulin 2)
- LAP3 (leucine aminopeptidase 3)
- EHD1 (EH domain containing 1)
- NPHP4 (nephrocystin 4)
- PTMA (prothymosin alpha)
- APOA1 (apolipoprotein A1)
- HSPA1L (heat shock protein family A (Hsp70) member 1 like)
- ACTL6B (actin like 6B)
- IGLV6-57 (immunoglobulin lambda variable 6-57)
- ITGA2B (integrin subunit alpha 2b)
- NR3C1 (nuclear receptor subfamily 3 group C member 1)
- FCER1G (Fc epsilon receptor Ig)
- BSPRY (B-box and SPRY domain containing)
- FBXL12 (F-box and leucine rich repeat protein 12)
- CEP76 (centrosomal protein 76)
- KSR1 (kinase suppressor of ras 1)
- ADH5 (alcohol dehydrogenase 5 (class III), chi polypeptide)
- KATNA1 (katanin catalytic subunit A1)
- CARMIL1 (capping protein regulator and myosin 1 linker 1)
- SLC35A1 (solute carrier family 35 member A1)
- CALU (calumenin)
- NR0B1 (nuclear receptor subfamily 0 group B member 1)
- JPT2 (Jupiter microtubule associated homolog 2)
- ABI2 (abl interactor 2)
- NREP (neuronal regeneration related protein)
- CDC45 (cell division cycle 45)
- EN1 (engrailed homeobox 1)
- ITGB5 (integrin subunit beta 5)
- UTP14A (UTP14A small subunit processome component)
- PRAF2 (PRA1 domain family member 2)
- BIRC2 (baculoviral IAP repeat containing 2)
- COL1A1 (collagen type I alpha 1 chain)
- ANAPC5 (anaphase promoting complex subunit 5)
- ADCYAP1 (adenylate cyclase activating polypeptide 1)
- MAPRE3 (microtubule associated protein RP/EB family member 3)
- PMEPA1 (prostate transmembrane protein, androgen induced 1)
- ZNF586 (zinc finger protein 586)
- HSPH1 (heat shock protein family H (Hsp110) member 1)
- BTNL3 (butyrophilin like 3)
- DCTD (dCMP deaminase)
- ARHGAP35 (Rho GTPase activating protein 35)
- ZWINT (ZW10 interacting kinetochore protein)
- CBLB (Cbl proto-oncogene B)
- IGHM (immunoglobulin heavy constant mu)
- HIGD2A (HIG1 hypoxia inducible domain family member 2A)
- TANK (TRAF family member associated NFKB activator)
- UBE3B (ubiquitin protein ligase E3B)
- KRT13 (keratin 13)
- TGFB2 (transforming growth factor beta 2)
- PLCE1 (phospholipase C epsilon 1)
- MELK (maternal embryonic leucine zipper kinase)
- PTK2B (protein tyrosine kinase 2 beta)
- AAK1 (AP2 associated kinase 1)
- HNRNPM (heterogeneous nuclear ribonucleoprotein M)
- HHEX (hematopoietically expressed homeobox)
- CMAS (cytidine monophosphate N-acetylneuraminic acid synthetase)
- TBC1D1 (TBC1 domain family member 1)
- PEA15 (proliferation and apoptosis adaptor protein 15)
- NOS3 (nitric oxide synthase 3)
- PHGDH (phosphoglycerate dehydrogenase)
- CAPN10 (calpain 10)
- DVL1 (dishevelled segment polarity protein 1)
- PAX4 (paired box 4)
- HOMER2 (homer scaffold protein 2)
- ZWILCH (zwilch kinetochore protein)
- NR0B2 (nuclear receptor subfamily 0 group B member 2)
- DICER1 (dicer 1, ribonuclease III)
- KIF15 (kinesin family member 15)
- HAVCR1 (hepatitis A virus cellular receptor 1)
- MAP3K7 (mitogen-activated protein kinase kinase kinase 7)
- HIGD1B (HIG1 hypoxia inducible domain family member 1B)
- CLOCK (clock circadian regulator)
- C5 (complement C5)
- HNF4G (hepatocyte nuclear factor 4 gamma)
- FOSL2 (FOS like 2, AP-1 transcription factor subunit)
- CASP1 (caspase 1)
- TAF4 (TATA-box binding protein associated factor 4)
- ACAN (aggrecan)
- ARHGAP19 (Rho GTPase activating protein 19)
- RRP1B (ribosomal RNA processing 1B)
- BRD2 (bromodomain containing 2)
- NOTCH1 (notch receptor 1)

Down-regulated or lower (112):
- NRSN2 (neurensin 2)
- PIK3R3 (phosphoinositide-3-kinase regulatory subunit 3)
- P4HTM (prolyl 4-hydroxylase, transmembrane)
- CHL1 (cell adhesion molecule L1 like)
- GABRG2 (gamma-aminobutyric acid type A receptor subunit gamma2)
- AGBL2 (AGBL carboxypeptidase 2)
- XBP1 (X-box binding protein 1)
- SNHG20 (small nucleolar RNA host gene 20)
- GMIP (GEM interacting protein)
- CFLAR (CASP8 and FADD like apoptosis regulator)
- SPAG7 (sperm associated antigen 7)
- GNPDA1 (glucosamine-6-phosphate deaminase 1)
- KIF14 (kinesin family member 14)
- EVA1B (eva-1 homolog B)
- LINC00574 (long independently transcribed non-coding RNA 574)
- CDC14B (cell division cycle 14B)
- BTC (betacellulin)
- SIRAL2 (SIR2 antiphage like 2)
- EED (embryonic ectoderm development)
- RUVBL1 (RuvB like AAA ATPase 1)
- CASKIN2 (CASK interacting protein 2)
- LSR (lipolysis stimulated lipoprotein receptor)
- JMJD6 (jumonji domain containing 6, arginine demethylase and lysine hydroxylase)
- ANKRA2 (ankyrin repeat family A member 2)
- CALCRL (calcitonin receptor like receptor)
- KAZALD1 (Kazal type serine peptidase inhibitor domain 1)
- FAM117A (family with sequence similarity 117 member A)
- ATP7A (ATPase copper transporting alpha)
- FGF2 (fibroblast growth factor 2)
- IFI44L (interferon induced protein 44 like)
- ALPL (alkaline phosphatase, biomineralization associated)
- ABCC6 (ATP binding cassette subfamily C member 6)
- FKBP14 (FKBP prolyl isomerase 14)
- ASGR2 (asialoglycoprotein receptor 2)
- HBB (hemoglobin subunit beta)
- CCNH (cyclin H)
- BABAM2 (BRISC and BRCA1 A complex member 2)
- GGNBP2 (gametogenetin binding protein 2)
- CA4 (carbonic anhydrase 4)
- AFM (afamin)
- ACAT2 (acetyl-CoA acetyltransferase 2)
- ALOX12 (arachidonate 12-lipoxygenase, 12S type)
- ARHGAP33 (Rho GTPase activating protein 33)
- ASMT (acetylserotonin O-methyltransferase)
- CNOT4 (CCR4-NOT transcription complex subunit 4)
- CDK13 (cyclin dependent kinase 13)
- EIF4EBP1 (eukaryotic translation initiation factor 4E binding protein 1)
- LYRM1 (LYR motif containing 1)
- CSNK2A1 (casein kinase 2 alpha 1)
- ARL1 (ARF like GTPase 1)
- P2RY14 (purinergic receptor P2Y14)
- ARPC5 (actin related protein 2/3 complex subunit 5)
- NIBAN1 (niban apoptosis regulator 1)
- IGFBP1 (insulin like growth factor binding protein 1)
- ATXN7L1 (ataxin 7 like 1)
- ATF6 (activating transcription factor 6)
- SMNDC1 (survival motor neuron domain containing 1)
- ABCC8 (ATP binding cassette subfamily C member 8)
- CSPG4 (chondroitin sulfate proteoglycan 4)
- CALM1 (calmodulin 1)
- ESRRA (estrogen related receptor alpha)
- GABPB1 (GA binding protein transcription factor subunit beta 1)
- CYP2A7 (cytochrome P450 family 2 subfamily A member 7)
- CHRNG (cholinergic receptor nicotinic gamma subunit)
- ENPP1 (ectonucleotide pyrophosphatase/phosphodiesterase 1)
- CEP85 (centrosomal protein 85)
- DAXX (death domain associated protein)
- CNOT8 (CCR4-NOT transcription complex subunit 8)
- BRCA2 (BRCA2 DNA repair associated)
- NCK2 (NCK adaptor protein 2)
- BCAT1 (branched chain amino acid transaminase 1)
- ASAH1 (N-acylsphingosine amidohydrolase 1)
- ALOX12B (arachidonate 12-lipoxygenase, 12R type)
- ARF1 (ARF GTPase 1)
- BMP7 (bone morphogenetic protein 7)
- CD84 (CD84 molecule)
- ESS2 (ess-2 spliceosome associated protein)
- ATP6V1D (ATPase H+ transporting V1 subunit D)
- CCL18 (C-C motif chemokine ligand 18)
- RPS6KA1 (ribosomal protein S6 kinase A1)
- ANO10 (anoctamin 10)
- TMEM230 (transmembrane protein 230)
- POP4 (POP4 ribonuclease P/MRP subunit)
- IL1B (interleukin 1 beta)
- CCN2 (cellular communication network factor 2)
- EGFL6 (EGF like domain multiple 6)
- ELF5 (E74 like ETS transcription factor 5)
- HDAC6 (histone deacetylase 6)
- HAND2 (heart and neural crest derivatives expressed 2)
- SLC75A1 (solute carrier family 75 member 1)
- DEPDC5 (DEP domain containing 5, GATOR1 subcomplex subunit)
- ALOX5AP (arachidonate 5-lipoxygenase activating protein)
- STAT5B (signal transducer and activator of transcription 5B)
- CREBL2 (cAMP responsive element binding protein like 2)
- ARIH2 (ariadne RBR E3 ubiquitin protein ligase 2)
- TIMM17B (translocase of inner mitochondrial membrane 17B)
- IL6 (interleukin 6)
- INPP1 (inositol polyphosphate-1-phosphatase)
- CENPA (centromere protein A)
- RBCK1 (RANBP2-type and C3HC4-type zinc finger containing 1)
- CNOT3 (CCR4-NOT transcription complex subunit 3)
- PSME2 (proteasome activator subunit 2)
- GNPTAB (N-acetylglucosamine-1-phosphate transferase subunits alpha and beta)
- GP2 (glycoprotein 2)
- CD7 (CD7 molecule)
- IARS2 (isoleucyl-tRNA synthetase 2, mitochondrial)
- ZNF821 (zinc finger protein 821)
- IFNA2 (interferon alpha 2)
- FERMT2 (FERM domain containing kindlin 2)
- MBOAT7 (membrane bound acylglycerophosphatidylinositol O-acyltransferase MBOAT7)
- SH3BP5 (SH3 domain binding protein 5)
- RALA (RAS like proto-oncogene A)
